mycophenolic acid DB01024 human GSE14630 sample 3302
Homo sapiens, Enrichr library Drug Perturbations from GEO

Study: GSE14630
Set type: genes differentially expressed after treatment with a drug or compound
Resource: http://www.ncbi.nlm.nih.gov/geo/

Up-regulated or higher (339):
ACSL1, ACTB, ACTR3, ADAR, ADD3, ADGRE5, AIF1, AKR1A1, ALOX5AP, ANXA2, AOAH, AQP9, ARF1, ARHGAP25, ARHGAP45, ARHGEF3, ARPC1B, ARPC2, ARPC5, ASXL2, ATF4, ATP1B3, ATP5F1B, ATP6V1B2, B2M,
BASP1, BCL2A1, BCL6, BIN2, BST2, BTN3A2, CAB39, CALCOCO2, CAMP, CAP1, CAPN2, CASP1, CAT, CCND3, CCNL1, CCT4, CCT5, CD14, CD247, CD300A, CD3D, CD46, CD53, CDIPT, CDK5RAP3,
CEACAM8, CEBPB, CFL1, CHMP2A, CLEC2B, CMTM6, CORO1A, COX7B, CPVL, CRISPLD2, CSF2RB, CST7, CSTA, CSTB, CTBP2, CTSC, CTSS, CX3CR1, CXCL8, CXCR2, CXCR4, CYTIP, DBI, DDX17, DEFA3,
DENND10, DENND4B, DNAJC13, DNAJC7, DPEP2, DUSP1, DYNLT1, EEF1A1P9, EEF1G, EGR1, EIF1, EIF3CL, EIF3E, EIF4A1, FAM111A, FCER1A, FCGR1BP, FCGR1CP, FCGR2A, FCGR2C, FCGR3A, FCGR3B, FCN1, FGL2, FGR,
FOS, FOSB, FPR1, FTH1, G0S2, GAPDH, GBP1, GCA, GCH1, GDI2, GIMAP4, GLIPR1, GLRX, GLUL, GMFG, GNG5, GOLGA8B, GOLGA8H, GSAP, GZMA, GZMB, H3-3B, H3P6, HADHB, HCK,
HEXB, HK3, HLA-B, HLA-DQA1, HLA-DRA, HLA-DRB1, HLA-DRB5, HNRNPA2B1, HNRNPAB, HSPA1A, HSPD1, HUWE1, ICAM3, IER2, IFI30, IFITM1, IFITM2, IFITM3, IL10RA, IL1B, IL2RB, IRAG2, IRF1, IRS2, ISG15,
ITGB2, JAK1, KLF4, KLF6, LAP3, LAPTM5, LCP1, LGALS1, LGALS2, LILRB2, LMBRD1, LOC100133583, LPCAT1, LST1, LTA4H, LTF, LY96, LYN, MAFB, MAT2B, MCL1, MDH1, MEGF9, MFSD1, MIR21,
MIR22HG, MKNK2, MMP9, MNDA, MS4A6A, MSL1, MSRB1, MTCH1, MYD88, MYL12B, MYO1F, NACA4P, NAGK, NAMPT, NARS1, NBPF14, NCF1, NCF1C, NCF2, NCF4, NCKAP1L, NCOA4, NDUFB5, NFIL3, NFKBIA,
NKG7, NMI, NOTCH2NLA, NPC2, NPIPA1, NPTN, NRDC, NXF1, OGT, P2RY13, PACSIN2, PARP8, PDCD6IP, PDIA3, PECAM1, PELI1, PHF11, PILRA, PLAUR, PLBD1, PLEK, PLXNC1, PPIA, PPP1CA, PPP1CC,
PPP4C, PRDX1, PRF1, PRMT1, PSMA5, PSMB10, PSMB3, PSMB4, PSMB8, PSMB9, PSMC5, PSME1, PSME2, PTEN, PTGS2, PTPN6, PTTG1IP, PYCARD, PYGL, RAB31, RAB32, RAB5IF, RAB8A, RAP1B, RBM47,
RGS19, RGS2, RIPOR2, RNASET2, RNF13, RNF130, RNF44, RPL10, RPL12, RPL13AP6, RPL18, RPL18AP3, RPL23A, RPL29, RPL35, RPL4, RPL41, RPLP0P6, RPS14P3, RPS15A, RPS2, RPS24, RPS4Y1, RPS6, S100A12,
S100A4, S100A8, S100A9, S100P, SAMHD1, SAT1, SCO2, SDCBP, SECTM1, SELENOT, SELL, SERPINA1, SGK1, SH3GLB1, SKAP2, SLC25A6, SLC38A2, SLC7A7, SMCO4, SOD2, SORL1, SP110, SPG11, SQOR, SRGN,
SRP14, SRSF2, SRSF5, STAT1, STX11, TALDO1, TAP1, TARP, TCIRG1, TKT, TLR2, TMSB4X, TNFRSF10C, TNFSF10, TRAJ17, TRGC2, TRIB1, TRIM22, TRIP12, TUBA1A, TUBA1B, TUBA1C, TYROBP, UBA1, UBA3,
UBC, UBE2L6, UBE2Q1, UQCRH, VAMP8, VNN2, VPS35, WARS1, WASHC2C, XPO6, XRCC5, YPEL5, YTHDF1, ZFP36

Down-regulated or lower (261):
CTSW, NRGN, PF4, RPS27A, RPL3, EIF2S3, HSPA5, CNBP, BTF3, TAGLN2, ARL6IP5, RLIM, NACA, SSR4, RPL27, RPL23, CD44, THAP12, HBG2, IGLC7, MAP3K7CL, RPL32, NRIP1, CALM2, MIR1244-3,
RPL39, RPS3A, HMGN2, CD302, NCK2, TGFBI, RTRAF, RPLP2, C11orf58, TNFRSF1A, RPS18, RPS3, RPL8, RPS20, HINT1, RSL24D1, RAC2, RPLP0, C3AR1, FCMR, EIF4H, CALM1, EHD4, EEF1A1, CCL7,
RPS23, ALDH2, IL32, TPT1, ZFP36L2, F13A1, SETP4, TAF10, RPS26, SAMSN1, RPL36AL, RPS14, PTMA, PTP4A2, TGFB1, PKM, RPL11, SH3BGRL, EIF3K, UCP2, EIF3L, ZYX, RPL7, PHB2, JUND,
IGK, SLC25A3, EMP3, VIM, NPM1, FXYD5, RPS28, PABPC3, IGLV1-44, ARHGDIB, RPS5, RPLP1, EEF2, NDUFA1, SUB1, RPL22, LSP1, RPS11, MORF4L1, YWHAB, RPS29, HNRNPA1P10, MSN, PFN1, KLF2,
ACADVL, RNF11, PARK7, HERPUD1, RPL37, CST3, NAP1L1, HBB, GNB1, CYAT1, H1-10, TMEM123, ATP2B1, NELL2, FTH1P5, TMA7, SPCS1, SH3BGRL3, RPL36, PCNP, SRRM1, RGCC, PTMAP5, PABPC1, SARAF,
MAPK6, MLF2, CKAP4, TIMP1, LYZ, RUNX3, HLA-DPA1, HIGD2A, KIR2DS2, CYP1B1, TMEM258, NR1D2, UQCRFS1, ID2, PRKAR2B, TGFBR3, PSAP, GPX1, RHOA, POLR1D, UQCRB, RPL5, RPL27A, CEBPD, RPL19,
IL7R, CTSL, ELF1, HNRNPK, SNRPB2, CCL2, TMED10, ATP6V1F, TLE5, IER5, FYN, HLA-A, CCNI, DAZAP2, ARHGDIA, CD27, HBA1, RPL24, SLA, UQCR10, FOLR1, BEX3, CD3G, CRTC3, MBNL1,
CCL5, YWHAQ, HMGB2, EEF1B2, LBH, GPR183, HNRNPR, CDKN1B, YWHAZ, STRAP, FLNA, RPL30, EIF4B, RPL13, S100A6, UBA52, MOAP1, SOD1, TOB1, MYL12A, COTL1, MATR3, PIK3IP1, CTNNB1, RPL37A,
EIF3H, ALDOA, ACTG1, RPL26, CLEC7A, PPBP, RPL35A, CNN2, BTG1, RPS13, LEPROTL1, COX7C, RPS9, ISCU, ARPC3, CD99, RACK1, MIF, RPS27, HNRNPA1, EFHD2, TRIM28, GABARAP, PTPRO, CRIP1,
CDC42SE1, SATB1, PIK3R1, GNLY, GNG11, RPS8, CD3E, CD74, PNRC1, HIF1A, HNRNPUL1, RPS7, APH1A, KLF10, CD63, COX5A, ATP5MC2, OAZ1, XIST, RPL21, RPS4X, ITK, MYC, SELENOF, SERPINB2,
RPL36A, MXRA7, CLSTN1, PFDN5, LGALS3, CYB5R3, MXI1, CIRBP, SEC61B, TSPO, ANXA1
